Organism: Homo sapiens
Source: Enrichr library LINCS L1000 Chem Pert
Set type: genes differentially expressed after treatment with a drug or compound
Resource: https://clue.io/

Up-regulated or higher (80):
CEP104, CD80, CDH3, AKR1B1, RBM15B, PLCB3, ADCYAP1, UBQLN2, UTP14A, HERC6, CTBP2, ALMS1, CDHR1, ADCY2, P4HTM, ASB4, OPRM1, JMJD7, TRIM13, CDC40, ACSBG1, GFI1, PWP1, FBXO11, ERLIN1,
CAV3, C2CD5, SLC26A1, SMARCA4, NUP62, ATP2B3, TMT1A, SH3BP5, BNIP3L, KLF3-AS1, LAMB4, HEMK1, HSD17B11, APOE, FAM13B, HNRNPH2, COIL, ARPC2, DYNC2LI1, RSU1, TMEM132A, KCNMA1, SNCA, KIF5C, ANP32A,
HNRNPAB, CALM1, ITGA8, PAX4, AP2S1, ASRGL1, C5, JPT2, DRD2, PACSIN3, CEP76, ADH5, CCL25, VWA7, GABRA3, CFAP68, ASMTL, BAX, ABCA5, UBE2C, CAV2, COPZ2, GMDS, CBLL1, TBC1D1,
CARMIL1, ZNF329, PKP3, C3, ALG12

Down-regulated or lower (41):
CNIH1, ENOPH1, POLD4, ZNHIT6, BTN3A1, ADSS2, ZC2HC1C, ZNF783, NARS1, PRY, CALR, ADGRB3, CLTA, ZNHIT2, KLHL21, EML3, RAB27A, EXOG, MELK, RAB11FIP2, ATG3, TMCO1, ZNF79, PRAF2, KHDRBS3,
OXCT1, ITGB3BP, CACNB1, RBKS, PTPN13, CENPC, DLGAP5, CHN2, ITIH4, PPID, KAT7, ARID1A, COPS8, XK, ADCY2, NRG1

Set: CPC017 HEPG2 6H-yc-1-10.0
